GSE158438_4_v_12_lenalidomide_human
Homo sapiens, Harmonizome dataset RummaGEO Drug Perturbation Signatures

blood cells cd8pos pd 1pos day 0 cd3pos untreated subject vs blood cells cd4pos pd day 7 cd3pos one week lenalidomide subject (RummaGEO, )

Study: GSE158438
Link: https://rummageo.com/term-search?q=GSE158438
Set type: drug perturbation
Association: gene-drug perturbation associations by differential expression of gene following drug perturbation
Measurement: gene expression by RNA-seq

Increased expression (175):
SYNE3 RAB25 SLC8B1 WNT2B IL6R CASP10 SLC44A1 CD40LG AP3M2 S100Z TIRAP LDLRAD4 DOK6 GNA15 ANTXR2 CTSG SH3BP5 TPM2 TRADD TPPP3 RNF207 JAK3 RUNX2 REXO2 ATP2B4
TXK PHTF2 CARMIL1 USP15 ACTMAP BTLA KCNH2 MEGF11 CRTAP TIMP1 PPIAL4A TNF SERINC5 SPART CHMP7 TP53INP1 SOD2 SMIM33 ETV6 MRGPRD RTKN2 PLA1A MINDY1 OBSCN TCEA3
CCR8 LGALS3BP AGER KCNK1 TNFRSF10D ZNF462 CYFIP1 SUSD4 SLAMF1 TRIM8 HS3ST3B1 MAP3K1 ESRRB PALM2AKAP2 CTDSP2 RILPL2 LRRC32 MUCL3 ACVR2A TECPR1 TPCN1 SLC22A31 VSIG4 DTX3L APP
OR2AK2 C2orf68 GNAQ FRY EPSTI1 CD4 ACSS2 FRMD4B FPR2 DAGLA CEACAM21 ANKDD1B TESPA1 EEPD1 TBXAS1 EMILIN2 TSPAN18 SESN3 ATP6V0A1 STING1 ARHGEF2 HLF ALS2CL MPRIP MAP4K4
EDAR KLHL5 SYNJ2 ABI2 MYOF RXFP4 DPEP2NB IL1R2 NUDT12 AXIN2 CRYBG3 CNPY1 NIPAL4 GRN TDRD10 FBLN7 MMRN1 TIAM1 HBEGF MERTK ZNF512B TSHZ2 MAST4 CEACAM4 PCP4L1
CCN6 ACVR2B SFMBT1 PKP4 CFP NDFIP1 INF2 S100A2 CIB3 CTSB ATP11A NCF4 KIAA0040 NFIA F5 ADAM19 DAPP1 GAL3ST4 ITGB1 ANXA9 MLKL PARP2 BNIP5 CNST WDR49
GABBR1 SUSD3 MFHAS1 NEK3 AMOTL2 THBS4 H1-0 HEYL ALPK1 YY2 PPP1R2B PPP1R9B EEF2K FHIT IFNGR2 TIPE2 ZC3H12D DPYS HSD11B1 IL2RA ZC2HC1A NEFL ACTN1 DBNL LEF1

Decreased expression (164):
ABCB1, ADHFE1, AGO4, ARHGAP26, ATP8A1, AUP1, BCL11B, BRMS1L, BZW1, C17orf107, CASZ1, CCNH, CCSER2, CD8A, CD8B, CDHR1, CELSR2, CENPC, COLEC11, CRIM1, CRTAM, CTPS1, CUL2, CWC25, CXCR4,
DBN1, DCAF13, DDIT3, DDX47, DERL1, DGKQ, DHRS1, DHX40, DHX57, DNAJB1, DNAJB11, DNAJB6, DUSP10, DUSP2, ECPAS, EGFL7, EIF1, EIF1AD, EIF4A1, EIF4A2, ENC1, EPN2, ERICH6B, ERVK3-1, ETF1,
FAM53C, FBXO33, FTSJ1, GGA2, GIPR, GOLGA2, GPR137B, GPR65, GUK1, HAUS3, HCST, HLCS, HNRNPL, HSPA5, HSPD1, IDI1, IER2, IL12A, INPPL1, ITCH, ITPRIP, JMJD6, KAT5, KDELR2, KLHL18,
KLRC2, KLRC3, KLRC4, KLRK1, LOC102724428, LUC7L, LYAR, MAFF, MCRS1, MEF2D, MIDN, MLF2, MRPL41, MVD, NAA80, NOP58, NR4A2, NR4A3, NSMF, NXF1, OSER1, PCGF1, PCNX3, PGRMC2, PITPNC1,
PKN3, PLCXD2, PLEKHB2, POLG2, PON2, PTS, QTMAN, RAB5IF, RABGEF1, RBM22, RCE1, RELA, RGS2, RIC8A, RMC1, RNF11, RSRC2, SBDS, SCMH1, SEC24C, SERTAD1, SIPA1, SIRT2, SIRT3, SLA2,
SLC25A21, SLC25A38, SLC2A8, SLC38A1, SLC5A6, SLFNL1, SNAPC2, SPATA2, SRGN, SRSF2, SRSF5, SRSF6, SRSF7, SUPT4H1, TENT5C, TIPARP, TNIP3, TP53INP2, TRMT10C, TSPYL2, TTC24, TUBA4A, U2AF1L4, UAP1, UAP1L1,
USP11, USP21, VCAM1, VDAC2, YBX3, YPEL5, ZC3H12A, ZFP36, ZNF184, ZNF256, ZNF548, ZNF655, ZNF853, ZPR1
